# MCF7 PANOBINOSTAT 1ΜM 24H

Organism: Homo sapiens
Source: Enrichr library Sciplex Drug Perturbation Signatures 2025
Set type: genes differentially expressed after treatment with a drug or compound
Resource: https://jaspar.elixir.no/

Up-regulated or higher (499):
AAMDC, ABCB9, ABHD18, ABHD3, ABTB2, ABTB3, ACAD10, ACADSB, ACAP2, ACLY, ACSBG1, ACSL3, ACSL4, ACTG1, ADAMTS17, ADAMTS6, ADD3, ADGRV1, AFF4, AFG2A, AGMO, AGTPBP1, AHNAK2, AKAP13, ALDOC,
ALS2, ANKIB1, ANKRD24, ANKS1A, API5, APLP2, ARFIP1, ARHGAP26, ARHGAP9, ARIH1, ARL15, ARL6IP1, ARL8B, ARMH1, ARRDC4, ATF7IP2, ATG4B, ATP1A4, ATP1B2, ATP1B3, ATP2B4, ATP6AP2, ATP6V0A1, ATP6V0D1, ATP6V1A,
ATP6V1D, ATP6V1H, BAIAP2L1, BAIAP3, BBS9, BCAP31, BCKDHB, BOLA1, BSG, C1S, CADM2, CALM1, CALN1, CALR, CALU, CCDC148, CCDC186, CCDC47, CCDC88A, CCNYL1, CCSER2, CD81, CDC37, CDKL5, CEACAM20,
CEP112, CEP128, CEP290, CERS6, CFAP299, CGREF1, CHORDC1, CHPF, CLCN3, CLEC16A, CLEC4C, CLIP2, CLPTM1, CLTCL1, CLU, COG5, COL26A1, COPA, COPE, COTL1, COX6A1, CPEB4, CPED1, CPM, CPNE3,
CRISPLD2, CYB5B, CYP46A1, CYP4F2, CYTH3, DACH2, DBI, DDIT3, DENND2C, DENND4A, DFFA, DHCR24, DHCR7, DHRS2, DLGAP3, DLGAP4, DNAH12, DNAH3, DNAH7, DNAJC1, DOCK4, DPF3, DPM1, DYNLL2, EDA,
EDEM3, EEFSEC, EEPD1, EGFL7, EGLN3, EGR1, EIF2S1, ELL2, ELMO1, EML4, ENPP2, EPPK1, ERBB4, ERCC2, ERN1, ETV7, EXOC6B, EXT1, EXTL3, FADS2, FAM117A, FAM234A, FAM53C, FAM91A1, FARP2,
FASN, FBH1, FBXL2, FBXL20, FBXL7, FBXO33, FDFT1, FGD6, FGF12, FHIT, FIRRM, FMNL2, FN1, FRMD5, FRYL, FSTL5, FTCD, FTL, FYN, GABRB3, GBP2, GCDH, GCLC, GCNT2, GDE1,
GIPC1, GLS2, GM2A, GMCL1, GMDS, GNA11, GNAI3, GNG7, GNS, GOLGB1, GOLM2, GPAA1, GPATCH2L, GPR137C, GPR155, GRB2, GRK4, GYS1, H2AC6, H2AZ2, H2BC5, H2BC8, H3-3B, H4C8, HABP4,
HADHB, HBS1L, HDAC3, HEATR5A, HERC1, HIP1, HLTF, HMGCR, HMGCS1, HSD17B11, HSP90AA1, HSP90B1, HSPA5, HYCC1, HYCC2, IDH1, IDI1, IFT88, INPP4A, INSIG1, ITPR2, ITSN1, JPT1, KDM5B, KIDINS220,
KIF14, KIF3A, KIF5C, KIFAP3, KLHL13, KLHL24, KLHL28, KLHL29, KNTC1, KREMEN1, KTN1, LAMP2, LDAF1, LDLR, LGMN, LIMA1, LMBR1, LMTK2, LMTK3, LPCAT3, LPIN1, LRPAP1, MACROD2, MAGT1, MAP1B,
MAP3K13, MAP3K3, MAPK8, MAPRE2, MARCHF6, MCCC1, METAP2, MFSD8, MICA, MICAL3, MICALL2, MICU1, MIGA2, MINDY3, MLLT3, MMAB, MORF4L1, MPP2, MSH3, MT1X, MT2A, MUSK, MVD, MYCBP2, MYL12A,
MYO10, MYO9A, MYT1, NARS2, NBEA, NBEAL1, NCAM2, NCOA3, NEK1, NFAT5, NME7, NMT2, NOL10, NOSIP, NPC1, NPTN, NR6A1, NRDC, NRXN2, NRXN3, NSMCE2, NTNG2, NUCB1, NXN, OS9,
OSBPL8, OTUD7A, P4HB, PAG1, PALLD, PANK3, PARP16, PARP4, PCBP3, PCDH9, PCLO, PCNX4, PCYOX1, PDZD2, PEAK1, PGM2L1, PHF14, PIAS1, PIBF1, PIK3C2A, PIK3R4, PIKFYVE, PIP5K1A, PKM, PKNOX2,
PLCL1, PLD3, PMEL, PNPLA8, POLR2L, POTEF, PPARD, PPFIA1, PPM1B, PPM1D, PPM1E, PPP1R12B, PPP1R13B, PPP1R3A, PPP2R3A, PPP4R4, PRDX1, PRIM2, PRKCSH, PRPF4, PSMD6, PTGES2, PTPN1, RAB7A, RAD51B,
RALGAPA1, RALGAPA2, RANBP10, RARS1, RBBP5, RBM6, RERE, RILPL2, RNASE7, RNF114, RNF19A, RNF216, RNFT1, RNFT2, RNGTT, ROBO1, RPL28, RPL3L, RPS21, RPS5, RPS6KA5, RSU1, RTF1, RTN3, RUNDC3B,
RYBP, SACS, SBF2, SBNO1, SCD, SCGB1D1, SCPEP1, SEC22A, SEL1L, SELENOI, SELENOP, SEMA6C, SENP5, SERPINE1, SERTAD2, SETX, SFTPA2, SGPL1, SH3GL3, SH3PXD2B, SIRT2, SKAP2, SKIC3, SLC12A6, SLC16A10,
SLC25A21, SLC31A1, SLC35D4, SLC35F4, SLC39A9, SLC6A6, SLIT2, SMYD3, SND1, SNX1, SOAT1, SORBS1, SORT1, SPAG9, SPATA17, SPTAN1, SQLE, SQSTM1, SREBF1, SRGAP2, SRPK2, SRRM3, SSBP2, STARD4, STAT1,
STAT2, STAT3, STK24, STXBP5L, SUFU, SUN1, SYAP1, TAF3, TAOK3, TASP1, TBC1D17, TBCE, TCFL5, TCN2, TDRKH, TECPR1, TENM1, TESK2, TEX14, TIMP3, TM7SF2, TMBIM6, TMEM135, TMEM41B, TMEM67,
TMOD2, TMPRSS9, TNFRSF10B, TNIK, TOR1AIP2, TP63, TRHDE, TRIM2, TRIM37, TTBK2, TUBA1A, TUBB4B, TUFT1, TXNDC16, TXNIP, TXNRD1, TYW1B, UBAP2, UBE2E2, UBE2H, UBE4A, UBL4A, UBR3, UGGT1, ULK4,
USP15, USP49, USP8, USP9X, VCL, VPS8, VTA1, WDPCP, WDR44, WDR70, WIPI1, WSCD1, XPR1, XRRA1, ZBTB20, ZCCHC14, ZER1, ZFAND6, ZFP90, ZHX3, ZKSCAN1, ZKSCAN5, ZNF280C, ZSWIM6

Down-regulated or lower (499):
ABCA12, ABCC5, ACTN1, ACTN4, ADAMTS19, ADAR, ADCY1, ADGRG6, ADNP, AGAP1, AGO2, AGR2, AHNAK, AK1, AKAP9, ALCAM, AMZ1, ANK3, ANKRD11, ANKRD17, ANP32B, ANXA2, AOPEP, APBB2, APP,
APPBP2, AREG, ARFGEF1, ARFGEF3, ARHGAP10, ARHGAP35, ARID1A, ARID1B, ARID2, ARSG, ASAP2, ASH1L, ATAD2, ATAD2B, ATP8B1, ATP9A, ATRX, ATXN1, ATXN2, ATXN7, ATXN7L1, AVL9, B4GALT1, BAZ1A, BAZ1B,
BAZ2B, BCAS3, BCAS4, BCL2, BICD1, BIRC6, BMP7, BMPR1A, BMPR2, BPTF, BRCA1, BRIP1, BRWD1, BTBD7, CA12, CACNG4, CALCR, CBX5, CCDC170, CCND1, CCSER1, CD63, CDV3, CELSR1, CELSR2,
CENPB, CHD4, CHD6, CHD9, CLDN3, CLIP1, CNKSR3, COBLL1, COL4A5, COP1, COX6C, CPA6, CREBBP, CSDE1, CSE1L, CTBP2, CTCF, CTNNA1, CTNND2, CTSD, CUEDC1, CUX1, CXXC5, CYB561, CYRIB,
DAAM1, DCDC2, DDX6, DENND1A, DICER1, DLG5, DNMBP, DOCK1, DSCAM, DSPP, DST, DSTYK, DTNA, DYRK1A, ECPAS, EEF1A2, EEIG1, EHMT1, EIF2AK2, EIF3A, EIF4B, EIF4G1, EIF4G3, ELAPOR1, ELOF1,
ELP2, EMCN, EMP2, ENO1, ENOSF1, EPHA4, EPS15L1, ERBB3, ERBIN, ESR1, ESRP1, EVL, EXOC4, FAF1, FAM120A, FAM168A, FANCC, FANCI, FBP1, FBXL17, FCHSD2, FGF13, FLNB, FNBP4, FOXA1,
FOXP1, FUT8, FXYD3, FZR1, GABPB1, GABPB2, GAPDH, GATA3, GFRA1, GNA14, GNAQ, GNAS, GNB1, GNGT1, GPC6, GPD2, GPRC5A, GREB1, GREB1L, GRHL2, GSE1, GTF2I, GTF2IRD1, HACD2, HACD3,
HDGF, HDGFL3, HECTD1, HECW2, HIF1A, HIPK2, HNRNPA2B1, HNRNPR, HNRNPU, HNRNPUL1, HS3ST3A1, HS6ST3, HSPB1, HUWE1, IGF1R, IGFBP4, IGFBP5, INPP4B, IQANK1, IQGAP1, IRS1, ITGAV, ITGB4, ITGB5, ITPRID2,
JARID2, JMJD1C, JUP, KANSL1, KAT6B, KAZN, KCNK6, KDM2A, KIF13A, KMT2A, KMT5B, KPNB1, KRT18, KRT19, KRT8, KRT80, KYNU, LARGE1, LARP1, LCOR, LDLRAD4, LONRF2, LPP, LRIF1, LRMDA,
LRP10, LRP1B, LSM14A, LURAP1L, LY6E, LYPD6B, MACF1, MACROD1, MAGI3, MALRD1, MAML3, MAP3K1, MAP3K20, MAP4, MAP4K3, MAP7, MAST4, MAVS, MB21D2, MCCC2, MDM2, MED13, MED13L, MIS18BP1, MKI67,
MLPH, MREG, MSI2, MTCL2, MTDH, MYH9, MYO1B, MYO5C, MYO6, MYOF, NAALADL2, NAV1, NCKAP5, NCOA2, NCOR1, NCOR2, NEBL, NECAB1, NECTIN2, NF1, NFIB, NHSL1, NIPBL, NMD3, NOS1AP,
NPAS3, NPEPPS, NPNT, NR2F2, NRCAM, NRG3, NRIP1, NRP1, NSD1, NSD2, NT5C2, NUCKS1, OSBPL10, PACS1, PAN3, PARD3, PARD3B, PARD6B, PATJ, PAWR, PBX1, PBX3, PCDH7, PCED1B, PCSK6,
PDE8A, PDS5A, PDS5B, PDXK, PDZRN3, PFN1, PGR, PHACTR2, PIEZO1, PITPNC1, PKN2, PKP4, PLCB1, PLCB4, PLEKHA7, PLXDC2, PMEPA1, PPP1R12A, PPP2R5E, PPP3CA, PPP4R3A, PRKCE, PRLR, PRR11, PRRC2B,
PRRC2C, PSPC1, PTBP2, PTK2, PTMA, PTPRA, PTPRF, PTPRG, PTPRK, PTRH2, PUM2, PXDN, R3HDM2, RAB31, RALGPS2, RAPGEF1, RBM15, RBM39, RBM47, RBPMS, RDX, RERG, REV3L, RGS6, RHOBTB3,
RMND1, RNASE12, RNASE3, RNF115, RPL13A, RPL15, RPL3, RPL30, RPRD2, RPS11, RPS29, RPS6, RPS8, RREB1, RSF1, RUNX1, S100A10, S100A11, SACK1B, SCAF11, SCUBE2, SDK1, SEC31A, SEMA3C, SENP6,
SEPTIN9, SERPINA3, SET, SETD2, SETD5, SGCG, SGMS1, SH3BP5, SH3D19, SHANK2, SHISA9, SHTN1, SIDT1, SIPA1L1, SKA2, SLC24A3, SLC25A25, SLC38A1, SLC39A6, SLC7A2, SLTM, SMAD3, SMARCC1, SMC4, SMIM14,
SMIM44, SMURF1, SOS1, SOS2, SPATS2, SPINT2, SPOPL, SPPL2A, SPTSSB, SRGAP1, SRRM2, SRSF4, STAG2, STARD10, STARD13, STC2, STRN3, SUCLG2, SULF2, SVIL, SYNE2, SYT1, SYTL2, TACC1, TANC2,
TAOK1, TBC1D5, TBC1D9, TBL1X, TBL1XR1, TCF12, TCF25, TCF7L2, TENM3, TET2, TET3, TFF1, THADA, THOC7, THRB, THSD4, TJP1, TLK1, TLK2, TMCC1, TMEM150C, TMEM164, TMEM64, TMOD3, TMPRSS4,
TNRC18, TOP6BL, TP53, TPD52, TPD52L1, TPM4, TPT1, TPX2, TRIM33, TRIM56, TRIO, TRIP12, TRPM7, TRPS1, TSC22D1, TUBA1B, TUBB, UBC, UBE2R2, UBR5, UBTF, UGDH, UNK, USP3, USP32,
USP34, UTRN, VAV2, VAV3, VGLL4, VPS13B, WAC, WDFY3, WNK1, WWOX, XBP1, XIAP, XPO1, YWHAE, YWHAZ, ZFHX3, ZFR, ZHX2, ZMYM2, ZMYND11, ZMYND8, ZNF609, ZNF652, ZNRF1
